A549 PATUPILONE 1ΜM 24H
Homo sapiens, Enrichr library Sciplex Drug Perturbation Signatures 2025

Set type: genes differentially expressed after treatment with a drug or compound
Resource: https://jaspar.elixir.no/

Up-regulated or higher (500):
HSD17B12, FAT1, USP9X, ZNF791, PPP4R3A, PRKX, CORO1C, ANKRD17, PA2G4, EIF4G1, CAVIN1, ACBD6, GPS2, CCNT1, RPS19, ACTN1, ATXN1, IRAK1, LYPLAL1, GFM1, PTMS, TFCP2, MTPN, GDF15, NCOA3,
TNKS, ETF1, LATS2, MRPL41, EIF4A3, VMP1, RPS16, LRRC58, CELF1, CTPS1, TCF7L2, HNRNPU, RPS27L, MGST1, TXN2, MFSD11, RPS9, AP2B1, TMEM65, GDE1, GPAT3, FBXL19, NDUFAF2, COX8A, TOP1,
PHF3, RPS11, SETD2, NR3C1, WNK1, BIRC3, TMEM131, GTF2F2, MTCL1, UBP1, PRPF8, GDI2, RPS15, GRB2, METAP2, TUBA1C, ESF1, MAPK1, ATP1B3, ARL4C, H3-3B, SMG1, NBDY, POLR2L, ENO1,
CCND1, FOSL1, PTP4A1, ITPKC, CNBP, SAFB2, RPL29, KRT18, KDM4B, GLS2, GPRC5A, TRIML2, PIKFYVE, AEN, MAPKAP1, NR1D2, CUEDC1, ARHGAP12, ASPH, FBXW7, SET, GALNT15, NPTN, EREG, USP12,
SBF2, POLG2, H2BC5, ASXL2, AREG, AP3S1, ZFHX3, SCARB1, CAV1, DENND4C, IER3, FRMD5, PSMF1, SAR1A, RB1CC1, BOD1L1, GNB1, CAPN2, MED13, BCL2L1, WWC1, RPL19, CDK6, MAP1B, MTMR9,
ZNF280D, VPS72, ITFG2, NRP1, MON2, LARS1, SPOP, TGFBRAP1, ASAP1, SLC38A1, GAPDH, ZFC3H1, FBL, CSNK1G2, SRP54, CSGALNACT1, TRIP11, PGK1, ZBTB35, SRFBP1, TTC19, COG5, FAM107B, ARPC5, GOLGA3,
SPATA6L, PPFIBP1, SEC31A, ZC3H15, URB1, TOMM40, TUBA1B, ZC3H13, ZFAND5, UFD1, HNRNPC, SMURF2, PAICS, KRT8, SLC9A7, MAP7D1, MCL1, PPP3CA, EIF5AL1, RNGTT, CLU, COPA, SLC3A2, NARS2, CMIP,
ABLIM1, HSP90AA1, PABPC1, NFAT5, TXNRD1, TANC1, ZNF148, GFPT1, AATF, GOLGB1, ANXA1, PSMC2, THADA, FAF1, PAPOLA, LRRC20, PTPN11, ILF3, CRIM1, REV3L, ALDH3A1, RAB1A, KRT81, MGAT5, PHAX,
MBTD1, MAVS, FBXO11, KRT19, IGF2BP3, WDFY2, KDM5B, PPIB, PAPPA, NMT1, EPC1, DGKD, SF3B2, ATN1, ARIH1, PITRM1, OSBPL3, WDR35, MTPAP, BPTF, TIMM50, RPS23, PCNX1, ACTG1, UBE2Z,
LRRC41, ERBIN, RGS20, HSPA9, SMAD3, DNM2, CDPF1, NRG1, AHSA1, TGFB2, MDM2, NRCAM, LAPTM4B, SSR4, GAN, EPB41, GGA3, ATAD1, TFPI2, PPP1R10, STK24, DDX56, RBM3, SON, GTF2E2,
MLEC, SPAG9, RCL1, HADHA, CAPRIN1, FBXW11, PUM2, ITCH, DOCK5, YWHAZ, ABTB2, WDR73, STOM, FBN2, ITFG1, EGFR, ANAPC5, ASCC3, ATP5F1B, SFPQ, NAA25, DDX10, SLC7A5, ITGA6, AKR1B1,
BIRC6, DDX51, PFN1, ACTN4, MRPL20, S100A10, PRAG1, PITPNA, POTEF, SMG5, DNAJC5, RAB10, SNRPB, AEBP2, WDR43, UBXN7, EIF3E, EPAS1, FBXO22, PKM, NAV3, PLCD3, CANX, PTPRS, LIMD1,
HAPSTR1, ANKRD26, USP47, UBE2G1, SULF2, PCNX2, ARFGEF2, VIM, YTHDF3, JAK1, KYNU, CDC42BPA, SETX, IPO7, WDR26, YJU2B, TIGAR, PIP5K1A, LOC112694756, SEMA3C, STK4, TRAM1, SYAP1, SUPT5H, ACO2,
ZNF638, PRDX5, RNF167, MICAL3, NPRL3, DNM3, EIPR1, RPL8, AKAP12, ISG20L2, ZNF195, OSBPL8, WNT7B, RABEP1, CFDP1, AFTPH, IGF1R, HSPA5, RPS6, TNPO1, TVP23B, EPS15, NUDT19, EPS8, RPL26,
NOLC1, UBE2H, SDHA, ZNF207, RPL15, CHST11, PHB1, SLC16A1, PFKP, TKT, MARK3, RBM15, UBE2K, SQSTM1, CAP1, HERC4, SGCD, KIRREL1, BBX, BABAM2, WAC, RPS17, ERCC4, FTL, WDR12,
GALNT18, SEL1L3, RNF103-CHMP3, HPCAL1, GOLT1A, RSL1D1, PACSIN2, RPL37A, PTPRM, HNRNPA1, RPLP1, RPS27A, HNRNPH1, BICC1, PUS7, DDX5, GCLC, TASOR2, DHX57, S100A6, ATXN7L3, LDHA, EMC3, EIF5B, HSP90AB1,
GLI2, TPT1, RFX3, HUWE1, ATP8B1, CCNK, CERT1, NOP58, HSPD1, RPL4, S100A4, LDHB, G3BP1, KRT7, MYOF, KDM6A, DUSP4, ZNF292, FAM13B, EHMT1, TBC1D22A, MRNIP, MYO1E, CCT2, SLIRP,
KDM2A, H2AC6, TUBB, CCT5, RRP7A, ZNF654, FTH1, KMT2E, PLCB4, NUP88, DHX8, PUM3, RIC8B, COPE, PLEKHB2, ANXA2, PPM1D, MYO1B, COTL1, SOS1, LYN, LONP2, PTMA, EIF1, SYNJ2,
GULP1, HKDC1, GFOD2, PALLD, VCP, RBMS2, CEP95, EVI5, LRMDA, HSPH1, UBE2Q1, GCN1, LRPPRC, LRRFIP1, PUF60, TUBB4B, TPM2, RBM25, ZNHIT1, HDLBP, CDC42BPB, NT5C3A, MARCHF7, TRIO, TNFRSF10B,
SLTM, RPL38, PLOD2, EXT1, LASP1, PLEKHA8, DCBLD2, RORA, TRMU, PYGL, MTDH, KYAT1, MYCBP2, PTK2, RACK1, NPEPPS, IL18, VCL, YY1, RAB3GAP1, ALDH1A1, RAB11FIP3, TALDO1, MPG, RPL31

Down-regulated or lower (500):
ATP13A3, PDE4D, ZBTB20, TBC1D8, NCOR1, THSD4, AGFG1, DTNB, RUSC2, PTGR1, FANCL, TNRC18, NT5C2, SFXN5, KLHL5, RBM33, ZRANB3, NFATC2IP, ECT2, CPSF6, FILIP1, MUSK, HOOK3, CENPP, MAP4,
PDE10A, NECTIN2, SLC20A2, NVL, CENPF, MIA3, TMBIM6, YWHAQ, AHCYL1, ABHD18, LPGAT1, LPP, ACER3, EBF1, TGIF1, MITF, MUC5AC, ATP9B, ATG7, JUP, ABCC1, PRKDC, TP63, FADS2, ABHD3,
RALGPS2, TOM1L1, ATXN10, GIGYF2, CUX1, RAPGEF1, SERPINA2, EZR, FCGBP, DIAPH3, UBXN4, CACNG8, SH3D19, P4HA1, CTDSPL2, ARHGAP17, HIBCH, TAF15, LARGE1, CDK5RAP2, NSD2, TOP2A, CEP112, BSG, CCNF,
TTC6, CREBBP, EIF4G3, ALDH3B1, AKR1C2, EAPP, GATAD2B, VCAN, LDLRAD4, AP2A2, ARHGAP11B, MEGF9, SRSF4, RABGAP1, NHSL1, GRAMD1B, PIF1, GDNF, AHNAK2, PPP1R9A, MCM5, SRPK2, PARD3B, PIP4K2A, PLCH1,
PLOD1, DSCAM, ERMP1, WDFY3, PMEPA1, UNC13B, DTL, RNF19A, PAFAH1B1, MTUS1, RHBDD3, FOXJ3, SPTLC2, NQO1, THSD7A, VPS13A, TMEM41B, FANCA, QRICH1, TMCC1, POLE, YIPF4, RPS14, POLK, UACA,
KANK1, THRB, RABGAP1L, NBEAL1, IGFBP4, BMPR1B, RPL35, PITPNC1, ARHGAP18, PPP1R21, BMPR2, ABHD2, MMS19, PHGDH, TOPBP1, CA12, PMS1, HP1BP3, ITGB1, RERE, VSIG10, CDR2, LRP10, NEIL3, FARS2,
YME1L1, KDELR1, RNF216, IRS2, DHDDS, DNM1, VASP, CYB5B, FOXM1, GPC6, KNTC1, FN1, RNPS1, ADD3, TMTC2, PLEKHA5, CNKSR3, SLC38A2, GPX2, H4C3, FGG, PHC3, SHCBP1, LGALS12, FBXO17,
CCDC57, GCNT2, SUMF1, HIP1, MAP3K20, MICU1, ZNRF3, COL4A5, ASAP2, PIAS1, TOP6BL, LGR4, MED13L, TRPM7, CDK19, EML4, PCDHB16, BCAS3, FCHSD2, C5, SCD, TSPAN3, SLC23A1, CEP128, FGA,
ABCC4, RRM1, RBL1, EXOC6B, FOCAD, SANBR, ICE2, MIA2, RAPH1, DNAAF9, TGOLN2, CSPP1, LIMS1, MPZ, EPHX1, FAM234A, TACC1, ARL15, TNRC6A, SREBF1, PPCDC, STRN3, PTPRK, SUPT6H, ANK3,
RNF213, MPZL1, AGPAT3, WIPF1, NFIA, IGSF11, CLIP2, PDE8A, NINL, AKR1C1, CENPI, EHBP1, SPATS2, STRN, OPHN1, NEBL, CAMK1D, CHD1L, FYCO1, SETD5, PRC1, WDR62, LRP8, TSC22D1, ERC2,
CKAP4, PHIP, GRAMD1A, PCDH9, AGAP1, AQR, MELK, GBE1, DLG5, SHANK2, SLC38A10, APP, HSP90B1, KLF5, ATF6, GMDS, NEDD4, ELF2, CD320, MAGI3, LMNB1, PDE3A, FOXP1, MAPK8, AFG2A,
FOXRED2, GAREM1, SUCLG2, COMMD1, PLA2G4A, RBFOX3, IQGAP2, ATAD5, CD151, MAML3, CNTNAP3B, SIN3A, CSTPP1, CACNA1D, TBX18, RPL18, DYM, ALKBH5, IPO9, PRRC2B, SERPINB1, GPCPD1, RBM47, UNK, DSG2,
DPY19L1, ELMO1, PLS1, KPNA2, RTN3, PSMD1, DBF4B, NEO1, TNFRSF1A, FGD6, CLSPN, FAF2, MIPOL1, RAD23B, EMP2, TMEM245, TBL1X, PKN1, ACYP2, GSR, TNFSF15, ZBTB7A, MAP7, RCOR1, CAMK2D,
POC1B, MCM8, NCAPG2, LLGL2, EIF2AK1, PPP6R2, COL4A4, DHX32, PLCB1, SMC1A, NBEA, ATXN2, RBM41, ABCC3, UBE2D2, OPA3, NRDC, MYO19, NUCKS1, ANKRD18A, ARHGAP26, NUP98, ARHGAP24, COL27A1, POLR1A,
PPP6R3, AP1S3, DCDC2, SSH2, PLD5, SNX9, CALR, RFWD3, SLC39A11, TOP2B, CACNA2D1, SLC6A6, PDE7A, ABL2, ATE1, JAG1, RCAN3, RFX2, CCSER2, RHPN2, REV1, MKI67, ZC3H7A, PHTF2, VPS54,
KIAA0319L, PDE4B, FGD4, SLC25A21, CERS6, STIL, PTPN12, COL4A3, ITSN2, NSRP1, MACF1, PHACTR2, CEP350, PDS5A, UBE2L3, UBR4, ATP2A2, NR6A1, RAD51B, WWOX, ARHGEF28, PI4KB, MYO10, BCAT2, PCLAF,
SGPP1, SLC20A1, CLSTN1, GLG1, NCOA2, KIF18A, GINS1, GNAQ, SYT1, SRGAP1, LUC7L, PRIM2, FANCI, FAM161A, AKT3, PHF21A, SCMH1, ASPM, LCOR, SMIM14, DENND1A, SLC12A2, POLA1, H1-3, MYADM,
LITAF, DNA2, SIPA1L3, NCAPD2, PKP4, AGPS, SDCCAG8, BRIP1, CLASP2, ECE1, DLG1, SYNE2, WDR33, MTA3, CTSD, PRKCSH, HGD, SERINC5, CNTNAP3, SCAF8, GPR39, BRAF, NUSAP1, NPLOC4, HECTD4,
EXOC4, EEIG1, NUP107, KLHL23, KMT2A, ARFGAP3, RALGAPA2, PARD3, APPBP2, TLN2, PPP1R13B, CPT1A, ITGB5, PTPRA, CADM2, LRP6, BRCA1, LRP5, MLPH, GALNT10, LMAN1, ACACA, CBX5, SLC7A11, RAP1GAP2,
R3HDM1, ST6GAL2, KIF18B, WRN, LNX1, TAX1BP1, NR4A1, DOCK1, C2CD5, SH3PXD2A, RAP1B, SCAI, FIGN, WWTR1, PDIA6, MEGF8, TTC28, PATJ, LMTK2, AGR2, ATAD2, AOPEP, GABRB3, R3HDM2, MUC5B
